Organism: Homo sapiens
Source: Enrichr library LINCS L1000 Chem Pert
Set type: genes differentially expressed after treatment with a drug or compound
Resource: https://clue.io/

Up-regulated or higher (24):
CAMK2B, H2BC4, ODR4, ZNHIT1, C1orf116, RASA1, HIGD2A, ZRSR2, L1CAM, EI24, DNAJC2, NOTCH1, CYP2A7, ALOX5AP, GREM1, EIF1AX, GTF2H3, EPS15, FRS2, PGRMC1, TMT1A, CIB2, CCNA2, DYRK2

Down-regulated or lower (20):
HNRNPH3, DPP6, HNRNPH2, CDKN2D, ATP6V1E1, AKT1, CCL5, PAPPA2, SPDL1, FKBP4, GGA1, BNC2, HFE, ICAM3, CYLD, ATXN2L, CNPPD1, GATA3, GDI2, TIMM9

Gene list: CPC001 VCAP 6H-pi 828-10.0
